Organism: Homo sapiens
Source: Harmonizome dataset LINCS L1000 CMAP Signatures of Differentially Expressed Genes for Small Molecules
Set type: small molecule perturbation
Association: gene-small molecule associations by differential expression of gene following small molecule perturbation
Measurement: gene expression by L1000 assay

Increased expression (142):
- SHMT2 (serine hydroxymethyltransferase 2)
- ALDH1A3 (aldehyde dehydrogenase 1 family member A3)
- N4BP2L2 (NEDD4 binding protein 2 like 2)
- TIPARP (TCDD inducible poly(ADP-ribose) polymerase)
- XBP1 (X-box binding protein 1)
- TNFAIP3 (TNF alpha induced protein 3)
- ADRB2 (adrenoceptor beta 2)
- DHCR7 (7-dehydrocholesterol reductase)
- UAP1 (UDP-N-acetylglucosamine pyrophosphorylase 1)
- ASNS (asparagine synthetase (glutamine-hydrolyzing))
- CLGN (calmegin)
- SCARB1 (scavenger receptor class B member 1)
- KLF4 (KLF transcription factor 4)
- PSAT1 (phosphoserine aminotransferase 1)
- RABAC1 (Rab acceptor 1)
- SCD (stearoyl-CoA desaturase)
- MB (myoglobin)
- NUCB2 (nucleobindin 2)
- DNAJC12 (DnaJ heat shock protein family (Hsp40) member C12)
- TFF3 (trefoil factor 3)
- ALDOC (aldolase, fructose-bisphosphate C)
- COBL (cordon-bleu WH2 repeat protein)
- NEAT1 (nuclear paraspeckle assembly transcript 1)
- RRBP1 (ribosome binding protein 1)
- CXCL3 (C-X-C motif chemokine ligand 3)
- COPA (coat protein complex I subunit alpha)
- CTH (cystathionine gamma-lyase)
- LDLR (low density lipoprotein receptor)
- CKAP4 (cytoskeleton associated protein 4)
- CHAC1 (ChaC glutathione specific gamma-glutamylcyclotransferase 1)
- TMEM158 (transmembrane protein 158)
- TARS1 (threonyl-tRNA synthetase 1)
- GRB10 (growth factor receptor bound protein 10)
- AREG (amphiregulin)
- MAP1LC3B (microtubule associated protein 1 light chain 3 beta)
- ATP2B1 (ATPase plasma membrane Ca2+ transporting 1)
- FHL2 (four and a half LIM domains 2)
- CCNA1 (cyclin A1)
- CARS1 (cysteinyl-tRNA synthetase 1)
- IARS1 (isoleucyl-tRNA synthetase 1)
- INHBA (inhibin subunit beta A)
- CFB (complement factor B)
- GARS1 (glycyl-tRNA synthetase 1)
- DUSP22 (dual specificity phosphatase 22)
- PSAP (prosaposin)
- WIPI1 (WD repeat domain, phosphoinositide interacting 1)
- DDIT4 (DNA damage inducible transcript 4)
- TPD52 (tumor protein D52)
- FKBP11 (FKBP prolyl isomerase 11)
- HSP90B1 (heat shock protein 90 beta family member 1)
- GFPT1 (glutamine--fructose-6-phosphate transaminase 1)
- PRSS23 (serine protease 23)
- SLC2A6 (solute carrier family 2 member 6)
- SAT1 (spermidine/spermine N1-acetyltransferase 1)
- NEBL (nebulette)
- GOT1 (glutamic-oxaloacetic transaminase 1)
- MOCOS (molybdenum cofactor sulfurase)
- TRIB3 (tribbles pseudokinase 3)
- SLC19A2 (solute carrier family 19 member 2)
- CXCL8 (C-X-C motif chemokine ligand 8)
- LARP6 (La ribonucleoprotein 6, translational regulator)
- HMGCS1 (3-hydroxy-3-methylglutaryl-CoA synthase 1)
- KDELR3 (KDEL endoplasmic reticulum protein retention receptor 3)
- HERPUD1 (homocysteine inducible ER protein with ubiquitin like domain 1)
- TFF1 (trefoil factor 1)
- INSIG1 (insulin induced gene 1)
- DNAJB9 (DnaJ heat shock protein family (Hsp40) member B9)
- GLRX (glutaredoxin)
- EFHD1 (EF-hand domain family member D1)
- SLC38A1 (solute carrier family 38 member 1)
- ACKR3 (atypical chemokine receptor 3)
- PDE4DIP (phosphodiesterase 4D interacting protein)
- EIF2AK3 (eukaryotic translation initiation factor 2 alpha kinase 3)
- NUPR1 (nuclear protein 1, transcriptional regulator)
- CXCL2 (C-X-C motif chemokine ligand 2)
- ATF3 (activating transcription factor 3)
- PYCR1 (pyrroline-5-carboxylate reductase 1)
- DDIT3 (DNA damage inducible transcript 3)
- TOX3 (TOX high mobility group box family member 3)
- SERPINB2 (serpin family B member 2)
- SEC24D (SEC24 homolog D, COPII component)
- BTG1 (BTG anti-proliferation factor 1)
- VEGFA (vascular endothelial growth factor A)
- MAN1A1 (mannosidase alpha class 1A member 1)
- MARS1 (methionyl-tRNA synthetase 1)
- SQLE (squalene epoxidase)
- CDKN1B (cyclin dependent kinase inhibitor 1B)
- SERP1 (stress associated endoplasmic reticulum protein 1)
- AARS1 (alanyl-tRNA synthetase 1)
- MAP7 (microtubule associated protein 7)
- MTHFD2 (methylenetetrahydrofolate dehydrogenase (NADP+ dependent) 2, methenyltetrahydrofolate cyclohydrolase)
- RIPK2 (receptor interacting serine/threonine kinase 2)
- PDGFRL (platelet derived growth factor receptor like)
- HMGCR (3-hydroxy-3-methylglutaryl-CoA reductase)
- BZW2 (basic leucine zipper and W2 domains 2)
- SLC7A11 (solute carrier family 7 member 11)
- PEG3 (paternally expressed 3)
- CD55 (CD55 molecule (Cromer blood group))
- HSPA13 (heat shock protein family A (Hsp70) member 13)
- SCG5 (secretogranin V)
- PHGDH (phosphoglycerate dehydrogenase)
- VCAN (versican)
- CYP1B1 (cytochrome P450 family 1 subfamily B member 1)
- ARHGEF2 (Rho/Rac guanine nucleotide exchange factor 2)
- PROM1 (prominin 1)
- S100P (S100 calcium binding protein P)
- GADD45A (growth arrest and DNA damage inducible alpha)
- SEC23B (SEC23 homolog B, COPII component)
- CRISPLD2 (cysteine rich secretory protein LCCL domain containing 2)
- MYC (MYC proto-oncogene, bHLH transcription factor)
- HMOX1 (heme oxygenase 1)
- TSC22D1 (TSC22 domain family member 1)
- CLEC3B (C-type lectin domain family 3 member B)
- ISG20 (interferon stimulated exonuclease gene 20)
- ENPP1 (ectonucleotide pyrophosphatase/phosphodiesterase 1)
- MFAP5 (microfibril associated protein 5)
- STC2 (stanniocalcin 2)
- SLC1A4 (solute carrier family 1 member 4)
- KDELR2 (KDEL endoplasmic reticulum protein retention receptor 2)
- UFM1 (ubiquitin fold modifier 1)
- SERPINI1 (serpin family I member 1)
- PMAIP1 (phorbol-12-myristate-13-acetate-induced protein 1)
- WARS1 (tryptophanyl-tRNA synthetase 1)
- STK26 (serine/threonine kinase 26)
- 1060P11.3
- OLFML2A (olfactomedin like 2A)
- THBS2 (thrombospondin 2)
- ARF4 (ARF GTPase 4)
- EREG (epiregulin)
- ATF4 (activating transcription factor 4)
- PCSK6 (proprotein convertase subtilisin/kexin type 6)
- IL6 (interleukin 6)
- NFIL3 (nuclear factor, interleukin 3 regulated)
- COMP (cartilage oligomeric matrix protein)
- SLC16A6 (solute carrier family 16 member 6)
- GCH1 (GTP cyclohydrolase 1)
- SLC3A2 (solute carrier family 3 member 2)
- PCK2 (phosphoenolpyruvate carboxykinase 2, mitochondrial)
- CEBPG (CCAAT enhancer binding protein gamma)
- TNFAIP6 (TNF alpha induced protein 6)
- YARS1 (tyrosyl-tRNA synthetase 1)
- IGFBP3 (insulin like growth factor binding protein 3)

Decreased expression (51):
A2M, ALOX5AP, ATAD2, ATF5, BCHE, C1QA, C1QB, CDC42EP4, CDKN2C, CFI, CLTB, COL3A1, CRYAB, DCHS1, DMD, EPB41L2, F2R, FCGBP, GJA1, GPX3, GTSE1, H3-3B, HMGN3, HPGD, IFI16,
IGFBP7, IL27RA, ITGB2, JADE2, KCTD12, KIF20A, LCP2, MDK, NME4, NUSAP1, PDZK1IP1, POSTN, RGS1, RUNX3, SNRNP25, SRGN, SUMO2, SUV39H1, TACSTD2, TFAP2B, TFPI2, TGFB1, TGFBR2, TMEM255A, TNFSF10,
ZNF512B

Set: BRD-K63569039_NCGC00012508-02_A375_24.0_h_10.0_um
